Gene list: Carmustine-4 mg/kg in Corn Oil-Rat-Bone marrow-0.25d
Species: Rattus norvegicus
Database: Enrichr library DrugMatrix
Set type: genes differentially expressed in rat or human cells and tissues after a compound
Resource: https://ntp.niehs.nih.gov/drugmatrix/

Up-regulated or higher (298):
Abhd14b, Acp5, Adam10, Adora3, Adra1b, Adra2b, Akap4, Akr1a1, Alox15, Alox5ap, Alpk3, Anapc15, Apoa1, Arf5, Arhgap8, Arl4a, Arl5c, Asic3, Asns, Atosb, Atp1a3, Atp1b3, Baat, Bach1, Banf1,
Bcas2, Bloc1s2, Brd2, Bsg, Btg2, C1qa, Cabp7, Capg, Capn15, Capn9, Cbx5, Ccng1, Ccr5, Cd320, Cd53, Chd3, Chrna1, Chst10, Cib1, Clcn1, Clybl, Cma1, Cndp1, Cnpy3, Coa5,
Col1a1, Col9a2, Comp, Copb2, Cotl1, Cox14, Cox7a2l, Creg1, Crmp1, Ctdsp1, Cxhxorf38, Cxxc5, Cyb561a3, Cyb5a, Cyp1b1, Cyp2c22, Dapk1, Dctpp1, Ddx27, Deaf1, Dennd4b, Dennd5a, Dhrs1, Dpf1, Dusp14,
Dusp2, Efnb3, Eif4e2, Emc6, Erp29, Faap24, Fam111a, Fbxw11, Fcf1, Fcnb, Fkbp1a, Flna, Folr1, Foxa3, Fxyd2, Gadd45a, Gatad2b, Gda, Gfra3, Ghdc, Gldc, Glod5, Gna15, Golga7, Gpx3,
Grik5, Grm7, Gss, Gsta2, Gstp1, Gypc, Hacd2, Hal, Hck, Hemgn, HIST1H4B, Hmga2, Hmgn3, Hmox1, Hopx, Hp, Hpn, Hspa8, Ibsp, Ing4, Isca2, Isg20l1, Jkamp, Jun, Kansl1l,
Katnbl1, Khk, Kmt2b, Kti12, Lamp1, Lamtor1, Limd2, Lrba, Lrrc41, Lsg1, Lsm5, Lsp1, Maf1, Mag, Map2k5, Map4k3, Mat2b, Mbd3, Mcpt1, Med25, Mgat1, Mgat3, Mkrn1, Mmgt2, Mpp1,
Mrps5, Msrb1, Musk, Mxd3, Ncoa3, Neu2, Nipsnap1, Nlgn2, Nptxr, Nrbp1, Odc1, Orm1, Otud3, Oxa1l, P2rx2, P2rx7, Pabir1, Padi3, Papss1, Pcmtd2, Pcna, Pcsk7, Pcyt1a, Pfdn1, Pfkl,
Pip5k1c, Pitpnm1, Pkd2, Pkib, Pklr, Plac8, Plat, Pld2, Pmvk, Pnrc2, Polr1h, Polr2c, Polr2g, Polr2i, Pom121, Ppm1f, Ppp1cc, Ppp1r18, Prc1, Prelid1, Prf1, Prg2, Prph, Prpsap2, Psma1,
Psmb10, Psmb3, Psmb7, Psmd11, Psmd13, Psmd4, Psme1, Pth2r, Ptp4a3, Ptpn7, Puf60, Pycard, Rab11b, Rab43, Rab4b, Rabl6, Rai14, Rapsn, Rbm22, Rgr, Rhoc, Rmnd5a, Rnf10, Rpl10a, Rpl12,
Rpl39, RT1-Da, S100a4, S100a9, Sars1, Scn4a, Sdf2l1, Sdhb, Sec31a, Septin1, Serp1, Serpina3m, Serpini2, Sert1, Setd1a, Sf3b2, Sft2d1, Sh2b1, Slc14a1, Slc14a2, Slc6a18, Slc7a7, Slk, Slpi, Smad5,
Smco4, Smim14, Sms, Snx3, Sparc, Spc24, Srsf11, Srsf5, Stat2, Stmp1, Stx1b, Sub1, Suox, Syk, Taldo1, Thpol1, Tle5, Tmem134, Tmem14c, Tmem256, Tmem41a, Tmem86a, Tnf, Tnfsf12, Tor1aip1,
Tp53, Tpsb2, Triobp, Tuba1b, Tubb5, Txnip, Tyrobp, Ubald1, Ube2b, Ubl4a, Ubqln4, Ucp2, Usp2, Vipr1, Vom2r40, Vps36, Vps51, Wbp2, Ypel3, Ywhag, Zfp414, Zfp830, Zranb3

Down-regulated or lower (302):
Rpl6, Myh9, Rb1, Ptpn11, Ypel4, Vwf, Snx5, Akap17a, Rpl10, Itgb1, Tpt1, Fem1b, Cdkn2c, Calm2, Cks2, Med24, Eef1g, Ranbp9, Prpf38b, Kmt2c, Rrm1, Adsl, Ehd1, Hk1, Mrpl18,
Atp5mc3, Macroh2a1, Topbp1, Tln2, C1qb, Stk38, Hmbs, Tmed9, Ccni, Rbm39, H2az2, Nptn, Rfc3, Ciao2b, Cr1l, Dut, Tagln2, Cfap20, Rps6, Prdx2, Jchain, Lgals3, Stard7, Lyz2, Tceal8,
Sfpq, Memo1, Tcp1, Wdr13, Rpia, Ran, Spop, Rab6a, Syvn1, Lcp1, Rsl1d1, Cdca4, Ssx2ip, Bcap31, Slc30a9, Pgk1, Kcna2, Prps1, Eif2s2, Smarcc1, Nup210, Ptpn6, Park7, Smap2, Pnp,
Clta, Usp33, Fbxw5, Igfbp5, Rbm8a, Ltap1, Glul, Srgn, Yars1, Smc3, LOC366772, Alas2, Nup107, Pmpca, C1qc, Tacc3, Larp4b, Kdelr2, Itm2c, Nap1l1, Tmem183a, Btf3, Rpl35a, Nob1, Gbe1,
Rps11, Stmn1, Auh, Tardbp, Arl6ip5, Xpo7, Rps5, Ewsr1, Hnrnpm, Hmgb1, Eif5b-ps1, Atp6ap2, Nedd4l, Arrb2, Lig4, Fth1, Zc3h15-ps3, Mthfd2, Eif5, Ybx3, Lage3, Rps20, Ahcy, Ywhah, Cept1,
Rbm25, Brox, Sod1, Chchd3, Rack1, Cdh1, Rpl29, Eif4e, Tgoln2, Uba2, Bpgm, Snrpb, Fam117a, Arhgap45, Rps17, Spcs3, Ncapd2, Ube2j2, Acly, Snrpel1, Hmgn1, Ndufv2, Ndufa5, Emb, Selenof,
Coxfa4l3, LOC120102456, P4hb, Arhgdib, Prr13, Nap1l4, Xpo1, Slc40a1, HIAT1, Fbl, Chmp5, Rab5if, Atp5f1c, Cops2, Cltc, Cox7b, Anxa1, Pacsin2, Os9, Tmcc2, Urod, Luc7l2, Mcm5, H2ax, Sf3b3,
Psmb4, Fhl1, Cxcl12, Rrp7a, Irak1, Hrg, Tln1, Actr10, Nomo1, Gclc, Pon2, Hnrnpk, Hspe1, Qki, Ggh, Npy, Atp5mf, Rps8, Dazap1, Eef1b2, Paics, Cic, Wapl, Cdc50a, Serf2,
Son, Lgalsl, Ttyh3, Derl1, Mki67, Serbp1, Krcc1, Gdi2, Use1, Mier1, Rbbp7, Stt3b, Pacc1, Ptcd3, Rnf130, Hp1bp3, Top1, Mmp14, Cyp1a1, Zfp638, Rpl32, Trappc13, Abcb10, Tmem50a, Secisbp2l,
Vdac3, Hnrnpa1, Rbm17, Acyp1, Gspt1, Rbm3, Lyl1, C1qbp, Dnajc9, Rmi1, Psma5, Ccl6, Pdia3, Msl2, Cdv3l1, Atp5f1a, Fam120a, Pcbp1, Tmed2, C17h6orf62-ps1, Nudt4, Ceacam9, Pck2, Uqcrh, Ankrd13c,
Atp5mc1, Nfe2, Pecr, Cfl1, Lcp2, Sdcbp, Dstn, Churc1, Rsad2, LOC690109, Rreb1, Diaph1, Eri1, Rps10, Ca2, Inpp5b, Rps3a, Acta2, Ybx1, Alad, Hspa5, Hmgb2, Nme2, Rnaset2, Rpsa,
Rsrc2, Ldha, Cdr2, Uhrf2, Psmc2, Minpp1, Usp14, Mta2, Furin, Tfrc, Atp2b1, Orc6, Gmfg, Wdr1, Sdhd, Dek, Sh3bgrl3, Rpl23, Fgl2, Akt1, Tmod3, Popdc2, Snw1, RGD1564906, Cox5a,
Rps7-ps20, Vim
